Gene list: BRD-A10188456_DEXAMETHASONE_HCC515_6.0_h_10.0_um
Species: Homo sapiens
Database: Harmonizome dataset LINCS L1000 CMAP Signatures of Differentially Expressed Genes for Small Molecules
Set type: small molecule perturbation
Association: gene-small molecule associations by differential expression of gene following small molecule perturbation
Measurement: gene expression by L1000 assay

Increased expression (74):
1060P11.3, ACSL1, ADAMDEC1, AHNAK, ALOX15B, ANPEP, APOA1, APOC1, BAX, CA2, CCND2, CD40, CD47, CEBPD, CES2, CLCA1, CTSZ, DEPP1, DNAJC15, DPP4, DUSP1, ENPP2, FAIM, FCGBP, FHL1,
FKBP5, GADD45B, GALNT14, GLUL, H2BC8, HNRNPD, KCNMA1, LDOC1, LYZ, MAOA, MAOB, MME, MT1E, MT1H, MT1M, NCAM1, NEAT1, NFKBIA, NOL3, NPTX2, PDCD4, PDK4, PDZK1IP1, RASSF4, REG1A,
REG1B, REG3A, RGS1, RGS2, RGS5, S100A8, SERPINA1, SH3BGRL, SI, SIK1, SLC37A4, SPARC, SPINK1, SPINK4, SPINT2, SRGN, TMSB15B, TRAPPC4, TSC22D3, VAMP8, VCAN, ZBTB16, ZFP36, ZFP36L2

Decreased expression (53):
AK1 AKR1C2 ALDH1A3 ANO1 ARHGAP29 ATP1B1 CAPN3 CBR3 CCL2 CEMIP CHPT1 CLEC2B CXCL8 DCBLD2 DLC1 DUSP4 ETV1 F2RL1 FABP4 GPRC5B GSTM3 HOMER1 IER3 IGF1 IGF1R
IGFBP4 IGHD LBH LIF MAGEA3 MAGEA6 MB MBP MID1 MMD NAV3 NPTX1 NR2F1 NR3C1 NRN1 PHLDA1 PLS3 POSTN PRNP RNF144A SFRP4 SLC20A1 SMAD3 SORL1 SOX4
TMEM97 WSB2 WT1
